Gene list: CPC006 NCIH508 6H-bms-536924-11.1
Species: Homo sapiens
Database: Enrichr library LINCS L1000 Chem Pert
Set type: genes differentially expressed after treatment with a drug or compound
Resource: https://clue.io/

Up-regulated or higher (64):
- ABCD3 (ATP binding cassette subfamily D member 3)
- ACSF2 (acyl-CoA synthetase family member 2)
- AMDHD2 (amidohydrolase domain containing 2)
- ARHGAP28 (Rho GTPase activating protein 28)
- ARID5B (AT-rich interaction domain 5B)
- ART3 (ADP-ribosyltransferase 3 (inactive))
- ASAP2 (ArfGAP with SH3 domain, ankyrin repeat and PH domain 2)
- ATXN10 (ataxin 10)
- ATXN2L (ataxin 2 like)
- BAIAP2 (BAR/IMD domain containing adaptor protein 2)
- BMP15 (bone morphogenetic protein 15)
- CARMIL1 (capping protein regulator and myosin 1 linker 1)
- CD68 (CD68 molecule)
- CEP68 (centrosomal protein 68)
- CLEC16A (C-type lectin domain containing 16A)
- CLN8 (CLN8 transmembrane ER and ERGIC protein)
- CLTB (clathrin light chain B)
- CLU (clusterin)
- CR2 (complement C3d receptor 2)
- DR1 (down-regulator of transcription 1)
- ENSA (endosulfine alpha)
- FGA (fibrinogen alpha chain)
- FZD1 (frizzled class receptor 1)
- GAA (alpha glucosidase)
- GNAT1 (G protein subunit alpha transducin 1)
- GNL3L (G protein nucleolar 3 like)
- HHEX (hematopoietically expressed homeobox)
- HNRNPM (heterogeneous nuclear ribonucleoprotein M)
- HUS1 (HUS1 checkpoint clamp component)
- IGKC (immunoglobulin kappa constant)
- KBTBD11 (kelch repeat and BTB domain containing 11)
- KIF15 (kinesin family member 15)
- L1CAM (L1 cell adhesion molecule)
- LHCGR (luteinizing hormone/choriogonadotropin receptor)
- MIA2 (MIA SH3 domain ER export factor 2)
- NEUROG3 (neurogenin 3)
- NOX4 (NADPH oxidase 4)
- NR4A1 (nuclear receptor subfamily 4 group A member 1)
- NRXN2 (neurexin 2)
- P2RY2 (purinergic receptor P2Y2)
- PDS5A (PDS5 cohesin associated factor A)
- PIGF (phosphatidylinositol glycan anchor biosynthesis class F)
- PLXDC1 (plexin domain containing 1)
- POLR1HASP (POLR1H antisense, pseudogene)
- PPP6R1 (protein phosphatase 6 regulatory subunit 1)
- RENBP (renin binding protein)
- SHTN1 (shootin 1)
- SLC66A2 (solute carrier family 66 member 2)
- SMYD3 (SET and MYND domain containing 3)
- SNAP25 (synaptosome associated protein 25)
- TCF20 (transcription factor 20)
- TERF1 (telomeric repeat binding factor 1)
- TSR3 (TSR3 ribosome maturation factor)
- ZKSCAN5 (zinc finger with KRAB and SCAN domains 5)
- ZNF839 (zinc finger protein 839)
- ZNF84 (zinc finger protein 84)
- ZNF93 (zinc finger protein 93)
- ZNHIT1 (zinc finger HIT-type containing 1)
- ZNRF4 (zinc and ring finger 4)
- ZP2 (zona pellucida glycoprotein 2)
- ZPBP (zona pellucida binding protein)
- ZRSR2 (zinc finger CCCH-type, RNA binding motif and serine/arginine rich 2)
- ZSCAN12 (zinc finger and SCAN domain containing 12)
- ZYX (zyxin)

Down-regulated or lower (121):
- ABCC6 (ATP binding cassette subfamily C member 6)
- ABCC8 (ATP binding cassette subfamily C member 8)
- ABR (ABR activator of RhoGEF and GTPase)
- ACAT2 (acetyl-CoA acetyltransferase 2)
- ADAM17 (ADAM metallopeptidase domain 17)
- ADCY9 (adenylate cyclase 9)
- ADM (adrenomedullin)
- ADRB2 (adrenoceptor beta 2)
- ADRB3 (adrenoceptor beta 3)
- ADSL (adenylosuccinate lyase)
- AFG3L2 (AFG3 like matrix AAA peptidase subunit 2)
- ALG8 (ALG8 alpha-1,3-glucosyltransferase)
- ANXA11 (annexin A11)
- ANXA2P2 (annexin A2 pseudogene 2)
- AP1S2 (adaptor related protein complex 1 subunit sigma 2)
- APOE (apolipoprotein E)
- AQP1 (aquaporin 1 (Colton blood group))
- ARHGEF18 (Rho/Rac guanine nucleotide exchange factor 18)
- ARID4B (AT-rich interaction domain 4B)
- ARSD (arylsulfatase D)
- ATP6V0C (ATPase H+ transporting V0 subunit c)
- ATP6V0E1 (ATPase H+ transporting V0 subunit e1)
- ATP6V1C1 (ATPase H+ transporting V1 subunit C1)
- AVEN (apoptosis and caspase activation inhibitor)
- B4GALT1 (beta-1,4-galactosyltransferase 1)
- BACE2 (beta-secretase 2)
- BFAR (bifunctional apoptosis regulator)
- BRCA1 (BRCA1 DNA repair associated)
- BTBD3 (BTB domain containing 3)
- C2CD2 (C2 calcium dependent domain containing 2)
- CASKIN2 (CASK interacting protein 2)
- CASP3 (caspase 3)
- CD86 (CD86 molecule)
- CEP57 (centrosomal protein 57)
- CEP83 (centrosomal protein 83)
- CLCN7 (Cl-/H+ antiporter 7)
- COASY (Coenzyme A synthase)
- COPS7B (COP9 signalosome subunit 7B)
- COPS8 (COP9 signalosome subunit 8)
- CRISP1 (cysteine rich secretory protein 1)
- CTNNA1 (catenin alpha 1)
- CTSD (cathepsin D)
- CUL1 (cullin 1)
- DDB2 (damage specific DNA binding protein 2)
- DENND3 (DENN domain containing 3)
- DGCR6L (DiGeorge syndrome critical region gene 6 like)
- DLEC1 (DLEC1 cilia and flagella associated protein)
- DNAJB6 (DnaJ heat shock protein family (Hsp40) member B6)
- DOCK6 (dedicator of cytokinesis 6)
- DOCK9 (dedicator of cytokinesis 9)
- DSG2 (desmoglein 2)
- DUSP3 (dual specificity phosphatase 3)
- E2F2 (E2F transcription factor 2)
- EHMT1 (euchromatic histone lysine methyltransferase 1)
- EMC7 (ER membrane protein complex subunit 7)
- EP400 (E1A binding protein p400)
- EPS8 (EGFR pathway substrate 8, signaling adaptor)
- ESR1 (estrogen receptor 1)
- ETS2 (ETS proto-oncogene 2, transcription factor)
- FBLN5 (fibulin 5)
- FGFR2 (fibroblast growth factor receptor 2)
- FKBP15 (FKBP prolyl isomerase family member 15)
- FNDC3A (fibronectin type III domain containing 3A)
- FOS (Fos proto-oncogene, AP-1 transcription factor subunit)
- FRY (FRY microtubule binding protein)
- FUS (FUS DNA/RNA binding protein)
- GART (phosphoribosylglycinamide formyltransferase, phosphoribosylglycinamide synthetase, phosphoribosylaminoimidazole synthetase)
- GFI1B (growth factor independent 1B transcriptional repressor)
- GLYR1 (glyoxylate reductase 1 homolog)
- GRM2 (glutamate metabotropic receptor 2)
- HDC (histidine decarboxylase)
- HGFAC (HGF activator)
- HLTF (helicase like transcription factor)
- HMBS (hydroxymethylbilane synthase)
- HMGCR (3-hydroxy-3-methylglutaryl-CoA reductase)
- HOXD10 (homeobox D10)
- HS2ST1 (heparan sulfate 2-O-sulfotransferase 1)
- HSPA1A (heat shock protein family A (Hsp70) member 1A)
- IFNA2 (interferon alpha 2)
- IGF1R (insulin like growth factor 1 receptor)
- IMPDH1 (inosine monophosphate dehydrogenase 1)
- INPP1 (inositol polyphosphate-1-phosphatase)
- ITGB3 (integrin subunit beta 3)
- KHDC4 (KH domain containing 4, pre-mRNA splicing factor)
- KPLCE (KPRP N-terminal and LCE C-terminal like protein)
- LAMA3 (laminin subunit alpha 3)
- LHX1 (LIM homeobox 1)
- LSR (lipolysis stimulated lipoprotein receptor)
- MAPKAPK2 (MAPK activated protein kinase 2)
- MAPKAPK5 (MAPK activated protein kinase 5)
- MNAT1 (MNAT1 component of CDK activating kinase)
- MRPS2 (mitochondrial ribosomal protein S2)
- NAXD (NAD(P)HX dehydratase)
- NPBWR2 (neuropeptides B and W receptor 2)
- NPRL2 (NPR2 like, GATOR1 complex subunit)
- NR2F6 (nuclear receptor subfamily 2 group F member 6)
- NUS1P3 (NUS1 pseudogene 3)
- PAK6 (p21 (RAC1) activated kinase 6)
- PIN1 (peptidylprolyl cis/trans isomerase, NIMA-interacting 1)
- PLA2G4A (phospholipase A2 group IVA)
- PLPBP (pyridoxal phosphate binding protein)
- PMP22 (peripheral myelin protein 22)
- PMPCA (peptidase, mitochondrial processing subunit alpha)
- PNLIPRP2 (pancreatic lipase related protein 2 (gene/pseudogene))
- PPM1D (protein phosphatase, Mg2+/Mn2+ dependent 1D)
- PSME2 (proteasome activator subunit 2)
- RAI14 (retinoic acid induced 14)
- RARB (retinoic acid receptor beta)
- RBM15B (RNA binding motif protein 15B)
- RECK (reversion inducing cysteine rich protein with kazal motifs)
- RNH1 (ribonuclease/angiogenin inhibitor 1)
- RSRP1 (arginine and serine rich protein 1)
- RXYLT1 (ribitol xylosyltransferase 1)
- ST3GAL6 (ST3 beta-galactoside alpha-2,3-sialyltransferase 6)
- TPD52L2 (TPD52 like 2)
- TSPAN6 (tetraspanin 6)
- TXNDC9 (thioredoxin domain containing 9)
- UBE3C (ubiquitin protein ligase E3C)
- USP1 (ubiquitin specific peptidase 1)
- XK (X-linked Kx blood group antigen, Kell and VPS13A binding protein)
- ZNF586 (zinc finger protein 586)
